Organism: Homo sapiens
Source: Enrichr library LINCS L1000 Chem Pert
Set type: genes differentially expressed after treatment with a drug or compound
Resource: https://clue.io/

Up-regulated or higher (63):
- ABCA1 (ATP binding cassette subfamily A member 1)
- ABCD3 (ATP binding cassette subfamily D member 3)
- ACO2 (aconitase 2)
- ADRA2B (adrenoceptor alpha 2B)
- ALOX5AP (arachidonate 5-lipoxygenase activating protein)
- APBA1 (amyloid beta precursor protein binding family A member 1)
- APOC4 (apolipoprotein C4)
- ASGR2 (asialoglycoprotein receptor 2)
- ASH1L (ASH1 like histone lysine methyltransferase)
- ATMIN (ATM interactor)
- ATP2A3 (ATPase sarcoplasmic/endoplasmic reticulum Ca2+ transporting 3)
- ATP8B2 (ATPase phospholipid transporting 8B2)
- BRCA2 (BRCA2 DNA repair associated)
- C1orf54 (chromosome 1 open reading frame 54)
- DCAF6 (DDB1 and CUL4 associated factor 6)
- DLK2 (delta like non-canonical Notch ligand 2)
- DNAH9 (dynein axonemal heavy chain 9)
- DUSP1 (dual specificity phosphatase 1)
- DUT (deoxyuridine triphosphatase)
- DYNC1LI2 (dynein cytoplasmic 1 light intermediate chain 2)
- EIF4E2 (eukaryotic translation initiation factor 4E family member 2)
- EXO5 (exonuclease 5)
- EZR (ezrin)
- HNRNPA3 (heterogeneous nuclear ribonucleoprotein A3)
- HSPA13 (heat shock protein family A (Hsp70) member 13)
- HUS1 (HUS1 checkpoint clamp component)
- IGFBP1 (insulin like growth factor binding protein 1)
- IL16 (interleukin 16)
- IL22RA1 (interleukin 22 receptor subunit alpha 1)
- ITCH (itchy E3 ubiquitin protein ligase)
- ITGB2 (integrin subunit beta 2)
- ITSN1 (intersectin 1)
- JAK3 (Janus kinase 3)
- JUN (Jun proto-oncogene, AP-1 transcription factor subunit)
- KCND3 (potassium voltage-gated channel subfamily D member 3)
- KCNK7 (potassium two pore domain channel subfamily K member 7)
- KIF5C (kinesin family member 5C)
- KRT31 (keratin 31)
- LAMC3 (laminin subunit gamma 3)
- LCN2 (lipocalin 2)
- LDB3 (LIM domain binding 3)
- LOC100170939
- LPCAT4 (lysophosphatidylcholine acyltransferase 4)
- METTL4 (methyltransferase 4, N6-adenosine)
- NOC2L (NOC2 like nucleolar associated transcriptional repressor)
- NR0B1 (nuclear receptor subfamily 0 group B member 1)
- NRP1 (neuropilin 1)
- OR7C1 (olfactory receptor family 7 subfamily C member 1)
- PAH (phenylalanine hydroxylase)
- PODXL (podocalyxin like)
- PPFIBP2 (PPFIB scaffold protein 2)
- PPP1R7 (protein phosphatase 1 regulatory subunit 7)
- PTMA (prothymosin alpha)
- RPAP1 (RNA polymerase II associated protein 1)
- RPL31 (ribosomal protein L31)
- SLC5A6 (solute carrier family 5 member 6)
- SMYD3 (SET and MYND domain containing 3)
- TGM2 (transglutaminase 2)
- TRAM2 (translocation associated membrane protein 2)
- TRIM13 (tripartite motif containing 13)
- ZWILCH (zwilch kinetochore protein)
- ZXDB (zinc finger X-linked duplicated B)
- ZXDC (ZXD family zinc finger C)

Down-regulated or lower (51):
- ABAT (4-aminobutyrate aminotransferase)
- ADSL (adenylosuccinate lyase)
- AMIGO2 (adhesion molecule with Ig like domain 2)
- ASIC3 (acid sensing ion channel subunit 3)
- ATP6V0E1 (ATPase H+ transporting V0 subunit e1)
- ATP6V1C1 (ATPase H+ transporting V1 subunit C1)
- ATP9A (ATPase phospholipid transporting 9A)
- ATXN2L (ataxin 2 like)
- BAZ2A (bromodomain adjacent to zinc finger domain 2A)
- BBS4 (Bardet-Biedl syndrome 4)
- BCAT1 (branched chain amino acid transaminase 1)
- BCLAF1 (BCL2 associated transcription factor 1)
- CA12 (carbonic anhydrase 12)
- CA2 (carbonic anhydrase 2)
- CALU (calumenin)
- CAPNS1 (calpain small subunit 1)
- CBFA2T2 (CBFA2/RUNX1 partner transcriptional co-repressor 2)
- CDK16 (cyclin dependent kinase 16)
- CDO1 (cysteine dioxygenase type 1)
- CEACAM7 (CEA cell adhesion molecule 7)
- CENPC (centromere protein C)
- CEP85 (centrosomal protein 85)
- CGREF1 (cell growth regulator with EF-hand domain 1)
- COCH (cochlin)
- COL8A1 (collagen type VIII alpha 1 chain)
- COMT (catechol-O-methyltransferase)
- CSNK1A1 (casein kinase 1 alpha 1)
- DEPDC1 (DEP domain containing 1)
- DHRS2 (dehydrogenase/reductase 2)
- DNAH17 (dynein axonemal heavy chain 17)
- DOCK6 (dedicator of cytokinesis 6)
- DTNA (dystrobrevin alpha)
- DVL1 (dishevelled segment polarity protein 1)
- EML3 (EMAP like 3)
- ETV2 (ETS variant transcription factor 2)
- F7 (coagulation factor VII)
- FOXG1 (forkhead box G1)
- GAP43 (growth associated protein 43)
- GAPDH (glyceraldehyde-3-phosphate dehydrogenase)
- GPC1 (glypican 1)
- GPC4 (glypican 4)
- HAVCR1 (hepatitis A virus cellular receptor 1)
- HFE (homeostatic iron regulator)
- HHEX (hematopoietically expressed homeobox)
- ITGA6 (integrin subunit alpha 6)
- ITIH4 (inter-alpha-trypsin inhibitor heavy chain 4)
- KAT2B (lysine acetyltransferase 2B)
- KNG1 (kininogen 1)
- NR3C1 (nuclear receptor subfamily 3 group C member 1)
- PSMC6 (proteasome 26S subunit, ATPase 6)
- ZPBP (zona pellucida binding protein)

Gene list: CPC004 HA1E 24H-prednisolone acetate-10.0
